Organism: Homo sapiens
Source: Enrichr library LINCS L1000 Chem Pert Consensus Sigs
Set type: genes differentially expressed after treatment with a drug or compound
Resource: https://maayanlab.cloud/sigcom-lincs/#/Download

Up-regulated or higher (249):
HBD, CTSZ, UPK1B, TMPRSS3, RAB11FIP1, ADIPOQ, ITGBL1, PLK1, HOXB6, ALDH1A1, SDC1, ERG, EFEMP1, S100A9, FTH1, DHRS3, PDE9A, ADM, ELF3, OLFM4, PLEKHA5, CELSR1, CLCA2, JMJD6, IL20RA,
CLIC5, IVNS1ABP, INAVA, FXYD3, TRIB2, ESR1, BHLHE41, MEOX2, AQP3, KAZN, ESRP1, TMEM268, ACOX2, PRPF4, ANPEP, FBLN1, FBP1, SELENBP1, EPYC, WNT4, AOC1, AGR2, HOXB7, CDC42EP3, SPAG1,
CAMP, ACTN1, HSPA2, CEACAM5, CA12, SLC16A4, LAMP3, TMC5, SLCO1B3, AKR1C3, PCSK1N, PELI1, CARD10, FRMD4B, DRAM1, TFF1, AGTR1, CEACAM6, CILP, PALMD, FEZ1, SPR, PBX1, EGFL6, FABP4,
FOLR1, CEACAM1, SEC62, CDS1, CRYM, ATP6V0D1, EHF, MPZL2, USP3, GALNT6, S100A12, COL10A1, AREG, PLBD1, MYO6, GMPR, RRAD, RAB38, SLC3A1, HBB, TLR3, PTGIS, HPGD, THBS1, NSDHL,
OSBPL10, ACKR3, ADH1B, SLC44A4, IFI44L, DKK3, VAMP8, SCUBE2, TOX3, RIPK4, IL1RN, PIK3CA, ALOX5, MALL, TCN1, MDK, ACSL1, VDR, STARD7, QPCT, MFAP5, AEBP1, CYP1B1, EIF5A, IGFBP2,
MSMB, CTSH, ALDH1A2, S100A8, VTCN1, MYH10, AQP1, WT1, ST6GAL1, DPEP1, EREG, BEX4, SLC6A8, EXT1, FZD2, BICC1, SCGB1D2, PRAME, TPD52L1, FCN1, SPINT2, GRAMD1C, CXCL11, APOD, PLIN2,
EIF4G3, NEDD9, GNA15, ERBB4, CDK4, LACTB2, RECK, PFKM, PTPN3, GATA3, NUDT4, ASRGL1, PSMB10, SCGB2A2, MLPH, CRIM1, KRT19, SCNN1A, TRAF5, GAREM1, LXN, NT5E, SPON1, HSPA4, SRC,
SOX11, TTC39A, RNASE1, CASP10, HOXB2, TFRC, COPS7A, MX1, TACSTD2, TYMS, CXCL14, TBC1D9, CRABP2, B4GALT4, HK2, CYP4B1, HAT1, AHR, DNAJB1, OAS3, RBM47, E2F2, MGLL, MYB, AK4,
LY6E, LOX, DACH1, DYNLT1, HILPDA, GABRP, TLE4, LGALS2, PDZK1, ZFP36L2, CD36, KCNS3, CRISP3, RPS4Y1, NETO2, ANXA4, PFKFB3, LTF, DNALI1, MAP4K3, SMAD1, ARID1A, AZGP1, CD200, CA2,
ACKR4, TGM2, CRYBG1, SLC7A7, MMP7, GDF15, TMPRSS2, TPPP3, IGSF3, ITGA6, SLC17A3, SFRP4, NDNF, OSR2, DCN, LTBP1, MCOLN1, DIPK1A, TNFSF10, GRB7, CACNA1D, VCAN, EPCAM, PLTP

Down-regulated or lower (246):
ABAT ABCA8 ABHD17A ABHD3 ACAA2 ACADL ACD ACTA1 ACTC1 ADAMTS1 ADK ALDH3A2 ANXA1 AP2B1 APOC1 APOLD1 ARL6IP1 ARMCX2 ATP6V1D ATP8A1 BASP1 BEX1 BEX3 BID BTK
CA11 CADM1 CALCA CBS CCL19 CCL21 CCL4 CCL5 CCN1 CCNB1 CD37 CD3D CD55 CD99 CDA CDKN3 CEMIP CEP57 CHN2 CLEC2B CLU CNPY3 COL1A2 COL9A3 CORO1A
CPS1 CREB3L2 CREB5 CRLF1 CSRP1 CSRP2 CST7 CXCL13 CXCL8 CXCL9 DENND3 DHRS2 DLK1 DSG2 DSP DYSF EDIL3 EGR1 EPN2 ETNPPL EVI2A F3 FBN2 FCMR FGL1
FNDC3A FRS2 FXYD6 G3BP1 GCA GGA3 GSTM3 GZMA GZMH GZMK HAL HAMP HERPUD1 HINT1 HLA-DQB1 HMGCS1 HPRT1 HSPA8 HSPB8 IFITM3 IFT25 IGFBP5 IGHMBP2 IGSF1 IL11
IL2RG IL6 IMPA2 INSIG1 ITM2A JCHAIN JPT1 KIF1A KIF5C KLHL21 KLHL41 KLRK1 KRT17 KRT6B LGALS1 LIPG LITAF LMO3 LMO4 LSM5 LY96 MAGEA1 MAGEA12 MAGEA3 MAGEA6
MAMLD1 MATN2 MBOAT7 MEF2C MGP MKNK1 MKNK2 MT1E MT1X MXRA7 MYBPC1 MYL1 MYL12B NAP1L2 NAV2 NBPF10 NCAM1 NDRG1 NDRG3 NDUFB1 NDUFS4 NEBL NES NID2 NKG7
NMNAT2 NMU NPTX1 NUP85 OLFM1 P2RX5 PACSIN3 PCDH17 PDE1A PDE8B PEG10 PEG3 PELI2 PFKP PGAM1 PGBD5 PGGHG PIP4K2A PITPNC1 PKIA PKIG PLS3 PLXNC1 PNRC1 PPIF
PPP2CB PRF1 PRPS2 PSD3 PTCH1 PTN PTPRCAP PTTG1 PWP1 RALY RAP1GAP2 RCBTB2 REEP5 RELB RFC3 RGS16 RGS5 RPA3 RUBCNL S100A2 SCG5 SDC2 SELENOP SERPINI1 SKAP2
SLC26A2 SLC6A1 SLCO2B1 SLPI SMS SMYD2 SNX7 SOBP SORD SPARCL1 SPIB SPRR2B SPRY2 SPRY4 SST STAR STC1 STK17A STUB1 SUPT3H SVIL SYNM TBCB TENM1 TENM3
TG TGIF1 THAP11 TIMP1 TMT1A TNNC2 TNNT1 TSHR TSPAN7 TTN TUBB2B UAP1 UFM1 UQCR11 VAT1 VDAC3 VEGFA VIM WWC3 XYLT1 ZIC1

Gene list: CAM-9-026
